Set: CBFA2T3_KD_GDS4045_458_human_Non-Hodgkin's lymphoma Reh cells
Species: Homo sapiens
Database: Harmonizome dataset GEO Signatures of Differentially Expressed Genes for Gene Perturbations
Study: GDS4045
Link: http://www.ncbi.nlm.nih.gov/geo/query/acc.cgi?acc=GDS4045
Set type: gene perturbation
Association: gene-gene associations by differential expression of gene A following perturbation of gene B
Measurement: gene expression by microarray

Increased expression (255):
ACBD4 ADA2 ADGRB3 ADGRG1 AEBP1 AFG1L AGR2 AK5 AKIRIN2 ALDH8A1 ALOX5 ANXA1 ARHGEF18 ARRDC3 ATP2B1-AS1 ATP6V0A4 BABAM2-AS1 BANP BEND6 BMP7 CACNA2D1 CALU CAP2 CAPSL CARD9
CARTPT CCDC18 CCDC81 CD302 CD69 CDC42EP3 CLEC2D CLRN1-AS1 CMPK2 COL12A1 COL6A2 COPB1 CORO1A CREG1 CSAD CSAG3 CUL7 CYRIA DAGLB DCBLD1 DDIT4 DEFB124 DIPK1A DIRC3 DNAH10
DNAJB7 EGR1 EMP3 EOMES ERV3-2 EXOC3-AS1 FAM162B FAM234B FAM95A FBXL20 FCGR1BP FKBP1B FOS FOXO6 FSCB FTH1 FTH1P5 GAS7 GBP3 GCM1 GDE1 GJA5 GOLIM4 GPAT4 GPR157
GPR18 GPR37 GPR65 GSN GTPBP2 GUCY1A1 GXYLT2 H2BC21 HCK HHIP-AS1 HMGN2P46 HSD17B7P2 HVCN1 IFI27L1 IFI30 IFIT1 IFIT2 IFIT3 IFIT5 IGFBP7-AS1 IKZF2 INHBE IQSEC1 IRF9 ISG15
ISG20 JAZF1 JUN KCNE5 KCNJ16 KCNJ2 KCNS2 KLRK1 KRT9 KRTAP4-7 L3MBTL1 LAMP3 LCK LGALS1 LINC01267 LINC01590 LOC100505501 LOC100506022 LOC100506258 LOC100507507 LOC157503 LOC286191 LOC441179 LOC646268 LPXN
LTBP4 LY86 LZTS1 MAGEA3 MAN1A1 MAP7D2 MC5R METRNL METTL6 MKNK1-AS1 MKNK2 MLLT1 MOXD1 MRPL22 MUC12 MUC19 MYD88 MYL10 MYO7B NCF1C NEMP2 NFYC NKAIN3 NLRC3 NOG
NOL4 NPAS3 NR3C2 NRG3 NXF2 OASL OR10A3 OTP PALD1 PDK3 PID1 PLD1 PLEK PLRG1 PLS3 POLRMTP1 PPCS PPP1R15A PPP1R21 PPP2R2C PPP5D1P PPP6R1 PRDX6 PRELP PREP
PRKAR1B PSMD2 PTGER4 PYHIN1 RASGEF1A RAVER1 RBX1 RCAN2 REDIC1 RGS18 RIPOR2 RNF169 ROBO1 RP1L1 RPAP2 RPAP3 RPL30 RPL7 RPP14 RSAD2 RWDD2B SALL4 SAT1 SDCBP2 SFRP1
SLC20A2 SLC22A23 SLIT2 SMIM24 SMOC2 SNAI3-AS1 SNRPA SPAG1 SPARC SPAST SPIB STAP1 STARD3NL STARD4 STOML1 SUCNR1 SYCE1 TAFA1 TBC1D10C TCL1A THSD4 TIGD1 TIMP1 TMEM120A TMEM179B
TNFSF13B TNIP1 TOB1-AS1 TOGARAM1 TOR1AIP2 TOX TP53INP2 TPPP2 TPRG1 TRAC TRAPPC3L TRIB3 TXNDC12 UBAP2L UBE2O UBR1 UBXN2B USO1 USP14 VAT1L VRK3 WHAMMP2 XKR4 ZDHHC22 ZDHHC23
ZFP42 ZNF165 ZNF222 ZNF473CR ZNF677

Decreased expression (229):
CHMP2A, TUBA4A, PPFIA4, LZTR1, MMP17, PFN2, PROS1, KLHDC9, CHI3L1, AATF, PBX4, PRKCH, SYCE1L, ZNF781, LOC101929181, MMP20, SIGLEC15, UPB1, ZBED5-AS1, PPP1R12B, LINC00158, OTX2, CFAP91, GABRA4, SP1,
LST1, SMIM17, LINC00479, THEM5, C22orf39, APLF, INSC, ZNF417, HOXB-AS4, IFT81, CDC7, PADI2, MKS1, CTNNA3, CEACAM1, KAZN, LMNB1, NGLY1, LINC00691, IFI16, DIO2, RASSF5, CBFA2T3, RUNX1-IT1, EPAS1,
PAX6, RAB17, GLB1L, LOC100130331, NRBP2, B4GALT6, LOC729088, GRSF1, H1-0, SELENOM, SIAH2, NOTCH3, KASH5, DDX23, SHANK3, ZNF788P, CEACAM3, KRT15, SIX5, FIGLA, MSI1, MMP7, PRPF40A, HECTD4, CHST15,
ERFE, BMP2, TM9SF1, RIN3, NFE2L1, ZNF423, MEIS1, PRKX, CYB5R2, FCGRT, HLA-DRB1, DDHD2, PPP2R5E, STMN3, H2BC9, CHCHD10, SHROOM3, NEK7, BRD7P3, CITED4, COX7A2L, PSMD13, CHMP6, CCDC90B, LOC155060,
CEP97, IPO5, PRAC1, TCAIM, MIR4435-2HG, PPP3CA, CDKL2, SANBR, AQP11, GPX8, SDC2, DSG2, LTBR, ANXA2R, HSPB9, CLDN4, MEX3B, CCKBR, RASSF10, NLRP9, DKFZp451B082, EFNA5, LOC100128176, ARG1, CERT1,
PKIB, TMEM52, LOC150051, TM9SF4, GPHN, LPAR6, CTSB, TMED8, KRTAP3-3, FLJ20518, GANC, SLC51A, HUS1, LINC00242, SUSD6, IGHE, PAX8, SULT1A2, RXFP1, WWOX, NEDD4, APOBEC3C, CCNE1, PROM1, ATG2A,
IL1RAP, VPS72, ADSS1, SLC18A1, LOC101929224, SLC9A1, LMO2, PTPN20, PLAG1, ANGPTL2, IRX3, PCDH12, LINC00692, MAPK9, LINC01963, TTC33, PCDHB14, FGFBP2, TNFAIP6, MIOS, MN1, DRAM1, CAV1, SLC1A7, PRKAR2B,
HLA-DPB1, SINHCAF, LOC101929607, ARL5A, PREX1, ZBTB40, FNBP1L, LOC100506071, RPS29, BZW2, NR1D2, ZNF160, RASA4, CATSPER2, WDFY3-AS2, CPOX, LOC100507336, RPL35, LINC01494, RO60, ANKRD30BP2, WNT4, LOC285628, RIN2, TSPOAP1-AS1,
CNPY1, EBF4, SRD5A3, GPR137B, AFAP1L1, TMEM97, NKX2-3, PURPL, PCAT18, MYL12B, RHAG, BTN1A1, ADCK2, CERCAM, SOAT2, LINC00163, CDC42EP5, PRDM4, DHRS3, PTTG1IP, ARPC5L, KCNJ9, RNF182, LOC728175, FBXW7,
PLAGL2, KCNJ5, ACE, SLC27A2
